Organism: Mus musculus
Source: Enrichr library RNAseq Automatic GEO Signatures Mouse
Set type: genes differentially expressed between conditions of a GEO RNA-seq study

Up-regulated or higher (250):
4930523C07Rik, A430005L14Rik, Abcb10, Acaa1a, Acad11, Acads, Acadvl, Acat1, Acot1, Actl6a, Actr8, Acyp2, Adamts5, Afg3l1, Aifm1, Akr1b1, Aldh6a1, Alox12, Angptl1, Ankrd16, Ankrd9, Ap2a2, Arel1, Arl6ip4, Atg101,
Atp23, Atp5f1a, Atp5mf, Atp5pb, Atp5pf, Atp6v1g1, Avpr1a, Bckdha, Bola1, Brf1, Btbd6, Btbd8, Btnl9, Ccdc61, Ccdc73, Ccdc85a, Ccs, Cep20, Cfap410, Cirbp, Cisd1, Cndp2, Cops8, Coq2, Coq3,
Coq6, Coq7, Cox4i1, Coxfa4, Cpn2, Cpne7, Cpt1b, Crebl2, Dgcr6, Dgkh, Dhodh, Dhrs4, Dnajc7, Dnm1l, Dnpep, Gpt, Dpm3, E4f1, Ech1, Echs1, Eci1, Egln1, Ehhadh, Elp4, Emc9,
Endog, Enho, Ephb1, Esr1, Etfb, Etfdh, Fahd2a, Fbxo25, Foxred1, Gatd3a, Gcdh, Ghrl, Gipc3, Glud1, Gm12366, Gm18666, Gm21769, Gm26566, Gm29394, Gm29609, Gm7666, Gna12, Gpr155, Grpel1, Gstt2,
Gtpbp6, H2az2, Hadhb, Haghl, Hdhd5, Hgh1, Hibadh, Hopx, Hsd17b8, Hsdl2, Htra2, Iba57, Idh2, Igfals, Igsf6, Ipp, Irx1, Irx2, Kank3, Kifc5b, Klre1, Kptn, Lactb, Lamtor4, Ldhb,
Lias, Lipe, Lnpep, Lrpprc, Lrrc15, Madd, Marchf9, Mblac1, Mcat, Mecr, Med4, Mipol1, Mlycd, Mocs3, Mpc1, Mrpl16, Mrpl18, Mrpl2, Mrpl28, Mrpl43, Mrpl57, Mrps24, Mrps26, Mrps27, Mrps28,
Mrps7, Mrps9, Msrb2, Mtch2, Myl3, Myzap, Nadk2, Ndufa13, Ndufa2, Ndufa6, Ndufb8, Ndufb9, Ndufs7, Ndufv1, Nectin2, Nfs1, Nipsnap2, Nme2, Nrde2, Nudcd3, Pard6b, Pcyt2, Pdss2, Pfkm, Pgp,
Pln, Plscr5, Pm20d2, Pop5, Ppp1r3d, Prkd1, Psmb3, Psmd4, Qdpr, Rab24, Rab40c, Rcc1l, RP23-145I16.3, RP23-414I24.11, Rpl27-ps3, Rpl3l, Rps4l, Samm50, Scara5, Sdha, Sdhb, Sirt5, Slc16a8, Slc25a20, Slc25a3,
Slc25a4, Slc25a53, Slc30a9, Rft1, Smdt1, Spag7, Spata1, Spg7, Spryd7, Sqor, Srebf1, Srsf5, Stub1, Stx4a, Suclg1, Me1, Thbs2, Thsd7a, Timp4, Tmem141, Tmem204, Tmx1, Tomm40l, Tpd52l1, Trdmt1,
Trim54, Trmu, Trub2, Tsfm, Tspyl1, Ttc23, Ttc4, Txnrd2, Uqcc3, Uqcc5, Uqcr10, Uqcr11, Uqcrfs1, Urod, Usp5, Vps11, Wdr13, Wdr5b, Zfp386, Zfp606, Zfp637, Zfp655, Zfp777, Zfp869, Zkscan8

Down-regulated or lower (250):
Actn1, Aff2, Aldh1a2, Angptl2, Anpep, Antxr1, Aoc2, Aoc3, Apba1, Apoc4, Arf3, Arhgdib, Arhgef26, Arid5a, Arsb, Atf5, Rad54l, B4galt5, BC030499, Bcorl1, Btg2, C1qtnf6, C5ar1, Ca5b, Cachd1,
Calr, Cbarp, Ccn2, Cd248, Cd38, Cd68, Cdc42se1, Cdc7, Cdkn1a, Cers6, Cfl1, Cflar, Chd9, Chst1, Clip3, Cmip, Cmklr1, Cnih4, Cnnm4, Col18a1, Col27a1, Cops3, Coxfa4l2, Creb3l2, Csrp1,
D630045J12Rik, Dab2, Dagla, Dapk2, Dck, Dclk1, Dctd, Dlg4, Dok5, E2f3, Ecm1, Efhd2, Egr1, Egr3, Eln, Entpd1, Ephx3, Ergic1, Etv1, Fads2, Fer, Fgf11, Fgf2, Fmnl2, Fn1,
Fndc1, Fndc3b, Foxm1, Fstl3, Fxyd5, Gas2l1, Gas7, Ghdc, Glis2, Gltp, Gm10036, Gm10548, GM11518, Gm13423, Gm17383, GM20699, Gm21992, Gm31520, Gm6969, Grik3, H2ac23, Heg1, Hid1, Hr, Icam1,
Ift27, Igsf9b, Invs, Kcnn3, Kcnq3, Ksr2, Lcor, Lgals3bp, Lgals9, Lhfpl4, Litaf, Loxl2, Lrch4, Lrrc32, Lrrc55, Lrrc8b, Ltbp4, Lyve1, Mall, Maml2, Maoa, Mapre1, Masp1, Mettl1, Mfap2,
Mfsd6, Mrto4, Mthfd2, Mxra7, Myrfl, Nab1, Nckap5l, Nes, Nhsl2, Niban3, Nkd1, Nop58, Nr4a3, Nrk, Nudt6, Pagr1b, Paip1, Parp3, Parva, Pbdc1, Pcyox1l, Pde6d, Pde9a, Pdia5, Pet100,
Phgdh, Plekhg2, Plekho2, Plxna3, Pmepa1, Poglut1, Ppp1r15a, Praf2, Prcp, Prelp, Prr14l, Cap1, Psip1, Psme3ip1, Ptprc, Pwwp2b, Rab11fip1, Rab3c, Rara, Rasgrp4, Rbpj, Rfx2, Rhbdd1, Rhoc, Rmi2,
Rpl29, Rps6-ps4, Scamp4, Scpep1, Sdc3, Sec31a, Selenow, Sema6d, Septin3, Sfxn3, Sgms2, Sh3pxd2a, Shisa3, Shisa5, Ski, Slc17a7, Slc18a2, Slc26a2, Slc39a1, Slc5a3, Slc6a1, Slc7a5, Smad6, Sort1, Sox7,
Sparc, Spns2, Srm, Ssc5d, St3gal1, St3gal6, Stat3, Ston1, Stx1a, Stxbp4, Synb, Syngap1, Tagln2, Tgfb1i1, Tgfbr2, Thbs1, Thy1, Timd4, Tle3, Tll2, Tm6sf1, Tmcc3, Tmem108, Tmem154, Tmem170,
Tmem176a, Tmem176b, Tmem184b, Tmem39a, Tmsb10, Tpcn1, Tppp3, Trac, Trim65, Tspan31, Tuba1a, Ube2d1, Vkorc1, Vmn1r-ps128, Wdr44, Wipf1, Xiap, Yod1, Ywhah, Zbed3, Zc3hav1l, Zcwpw1, Zfp385b, Zfp59, Zim1

Gene set: Adult-Induced Cardiac-Specific Parkin Provokes GSE74518 1
Study: GSE74518
